CPC011 HT29 6H-trichostatin a-10.0
Homo sapiens, Enrichr library LINCS L1000 Chem Pert

Set type: genes differentially expressed after treatment with a drug or compound
Resource: https://clue.io/

Up-regulated or higher (76):
- ASPH (aspartate beta-hydroxylase)
- IGFBP1 (insulin like growth factor binding protein 1)
- ASB4 (ankyrin repeat and SOCS box containing 4)
- CCDC144A (coiled-coil domain containing 144A)
- ATP6V0A2 (ATPase H+ transporting V0 subunit a2)
- BECN1 (beclin 1)
- DEFB1 (defensin beta 1)
- BRCA2 (BRCA2 DNA repair associated)
- ASGR2 (asialoglycoprotein receptor 2)
- CEP68 (centrosomal protein 68)
- DMTN (dematin actin binding protein)
- GPR135 (G protein-coupled receptor 135)
- HIF3A (hypoxia inducible factor 3 subunit alpha)
- HBS1L (HBS1 like translational GTPase)
- E2F3 (E2F transcription factor 3)
- SLC11A2 (solute carrier family 11 member 2)
- DPT (dermatopontin)
- HEATR1 (HEAT repeat containing 1)
- COCH (cochlin)
- BABAM2 (BRISC and BRCA1 A complex member 2)
- CD93 (CD93 molecule)
- ALCAM (activated leukocyte cell adhesion molecule)
- CCNA1 (cyclin A1)
- ALAD (aminolevulinate dehydratase)
- PLS1 (plastin 1)
- BIN3 (bridging integrator 3)
- H2AX (H2A.X variant histone)
- AHCYL2 (adenosylhomocysteinase like 2)
- TRIM2 (tripartite motif containing 2)
- EHD1 (EH domain containing 1)
- OLFML2B (olfactomedin like 2B)
- ITGB4 (integrin subunit beta 4)
- ALDH18A1 (aldehyde dehydrogenase 18 family member A1)
- ATF4 (activating transcription factor 4)
- ZNF83 (zinc finger protein 83)
- PAGR1 (PAXIP1 associated glutamate rich protein 1)
- ETV2 (ETS variant transcription factor 2)
- IDH2 (isocitrate dehydrogenase (NADP(+)) 2)
- IKBKB (inhibitor of nuclear factor kappa B kinase subunit beta)
- DMWD (DM1 locus, WD repeat containing)
- MELK (maternal embryonic leucine zipper kinase)
- HTR5A (5-hydroxytryptamine receptor 5A)
- KYAT3 (kynurenine aminotransferase 3)
- BMP10 (bone morphogenetic protein 10)
- DDX52 (DExD-box helicase 52)
- LIG3 (DNA ligase 3)
- RAB3GAP2 (RAB3 GTPase activating non-catalytic protein subunit 2)
- COPZ2 (coat protein complex I subunit zeta 2)
- C6orf120 (chromosome 6 open reading frame 120)
- SLC17A7 (solute carrier family 17 member 7)
- APOE (apolipoprotein E)
- ABCC3 (ATP binding cassette subfamily C member 3)
- LMF2 (lipase maturation factor 2)
- GNAI3 (G protein subunit alpha i3)
- FBXW10B (F-box and WD repeat domain containing 10B)
- C1orf35 (chromosome 1 open reading frame 35)
- APBA1 (amyloid beta precursor protein binding family A member 1)
- CCKBR (cholecystokinin B receptor)
- GAPVD1 (GTPase activating protein and VPS9 domains 1)
- GHR (growth hormone receptor)
- CAPN9 (calpain 9)
- MACROH2A1 (macroH2A.1 histone)
- APOC4 (apolipoprotein C4)
- KIAA0753 (KIAA0753)
- CPN2 (carboxypeptidase N subunit 2)
- CNOT8 (CCR4-NOT transcription complex subunit 8)
- ASH1L (ASH1 like histone lysine methyltransferase)
- ENSA (endosulfine alpha)
- DHRS12 (dehydrogenase/reductase 12)
- CLDN15 (claudin 15)
- ZC3H7B (zinc finger CCCH-type containing 7B)
- APOD (apolipoprotein D)
- MAP3K4 (mitogen-activated protein kinase kinase kinase 4)
- ZNF821 (zinc finger protein 821)
- ARFIP2 (ARF interacting protein 2)
- CPNE6 (copine 6)

Down-regulated or lower (50):
- ABCA5 (ATP binding cassette subfamily A member 5)
- ALX3 (ALX homeobox 3)
- AP3S2 (adaptor related protein complex 3 subunit sigma 2)
- APOBR (apolipoprotein B receptor)
- AQP5 (aquaporin 5)
- ARHGAP25 (Rho GTPase activating protein 25)
- ASGR1 (asialoglycoprotein receptor 1)
- ASPN (asporin)
- ATP2C1 (ATPase secretory pathway Ca2+ transporting 1)
- CCL18 (C-C motif chemokine ligand 18)
- CEP57 (centrosomal protein 57)
- CHD7 (chromodomain helicase DNA binding protein 7)
- CLN3 (CLN3 lysosomal/endosomal transmembrane protein, battenin)
- COA1 (cytochrome c oxidase assembly factor 1)
- COL5A1 (collagen type V alpha 1 chain)
- COMMD8 (COMM domain containing 8)
- COPS8 (COP9 signalosome subunit 8)
- CYP2A7P1 (cytochrome P450 family 2 subfamily A member 7 pseudogene 1)
- DAXX (death domain associated protein)
- DBP (D-box binding PAR bZIP transcription factor)
- DMAC2L (distal membrane arm assembly component 2 like)
- DOP1A (DOP1 leucine zipper like protein A)
- DTNA (dystrobrevin alpha)
- DYNLT3 (dynein light chain Tctex-type 3)
- ENOPH1 (enolase-phosphatase 1)
- FAM149B1 (family with sequence similarity 149 member B1)
- FAM153A (family with sequence similarity 153 member A)
- FOXN3 (forkhead box N3)
- GNPDA1 (glucosamine-6-phosphate deaminase 1)
- HAVCR1 (hepatitis A virus cellular receptor 1)
- HTATSF1 (HIV-1 Tat specific factor 1)
- ITGBL1 (integrin subunit beta like 1)
- ITIH4 (inter-alpha-trypsin inhibitor heavy chain 4)
- JADE2 (jade family PHD finger 2)
- LIPA (lipase A, lysosomal acid type)
- MAPKAPK2 (MAPK activated protein kinase 2)
- NIPSNAP1 (nipsnap homolog 1)
- NQO2 (N-ribosyldihydronicotinamide:quinone dehydrogenase 2)
- NUS1P3 (NUS1 pseudogene 3)
- OXA1L (OXA1L mitochondrial inner membrane insertase)
- OXCT1 (3-oxoacid CoA-transferase 1)
- PCMT1 (protein-L-isoaspartate (D-aspartate) O-methyltransferase)
- RECK (reversion inducing cysteine rich protein with kazal motifs)
- SH3BP5 (SH3 domain binding protein 5)
- SMNDC1 (survival motor neuron domain containing 1)
- STK38 (serine/threonine kinase 38)
- TDRD3 (tudor domain containing 3)
- TSPAN3 (tetraspanin 3)
- TUBB6 (tubulin beta 6 class V)
- ZSCAN12 (zinc finger and SCAN domain containing 12)
